Organism: Mus musculus
Source: Enrichr library RNAseq Automatic GEO Signatures Mouse
Set type: genes differentially expressed between conditions of a GEO RNA-seq study

Up-regulated or higher (250):
1700001O22Rik, 1700025G04Rik, 5730507C01Rik, Abca2, Abcg4, AC182748.3, Actn2, Adamts7, Adamtsl5, Adck2, Adgrb3, Ankrd2, Ankrd52, Apol7b, Arhgef17, Arl6ip6, Asic1, Aspn, Bcl2, Bub1b, Cachd1, Cacna2d2, Cacna2d4, Cav2, Ccn4,
Ccnd1, Cd200, Cd38, Cd44, Chac1, Chst3, Prn, Cldn34c1, Cnga3, Col7a1, Creb1, Csnk2a1-ps3, Csrp3, Cstf2, Ctla4, Cxcl1, Cxcl12, Cyren, Cysltr1, D830030K20Rik, Dcakd, Ddah1, Ddx11, Dennd5a, Diaph1,
Dnaaf9, Dnaja4, Dnmt1, Dock1, Dsel, Dusp18, Dusp22, Dusp6, E2f3, Eda2r, Edil3, Efcab6, Ehbp1, Ehd4, Eid1, Enox2, Ephb1, Esr1, Evc, Exoc2, Fam204a, Far2, Fhl1, Fhl2, Fignl1,
Fpgt, Fsaf1, Galnt7, Gimap8, Gja1, Gm10335, Gm11847, Gm12254, Gm12844, Gm12879, Gm13394, Gm14434, Gm14586, Gm14741, Gm15429, Gm16089, Gm2539, Gm3095, Gm3629, Gm3696, Gm3752, Gm4149, Gm42878, Gm45140, Gm4724,
Gm4734, Gm5796, Gm5829, Gm7935, Gm7993, Gm9797, Gvin-ps4, H2ac14-ps, Hoxb6, Ibsp, Igfn1, Igkc, Inca1, Inpp4b, Inpp5j, Irf5, Jam3, Josd1-ps, Kcnn3, Kctd18, Kif13b, Kif20b, Kifc5b, Klhl12, Klhl34,
Krt222, Lamtor3l, Lims1, Lmod3, Lrp4, Lrrc15, Lrrc2, Lrtm2, Lum, Gck, Marcks, Masp1, Mcm5, Mcph1, Mki67, Mmp13, Mob4, Mospd2, Mr1, Mrip-ps, Mss51, Myh10, Myh2, Myl3, Myom3,
Ncoa4-ps, Ndnf, Nes, Nid2, Nkx6-3, Nos1, Npr3, Nrap, Ntmt2, Ntrk3, Nudcd2, Nudt21, Odc1, Ormdl1, Osbpl8, Pakap, Papln, Papss2, Paqr8, Patj, Pcdhb11, Pde6h, Pde8a, Pfkfb2, Pgpep1l,
Phf10, Phf6, Pik3cd, Pkn1, Plekhg4, Pls3, Pm20d2, Podnl1, Pon2, Postn, Pphln1, Prc1, Prcp, Proca1, Prrg1, Ptges3-ps, Ptprm, Rab27b, Racgap1, Rad51ap1, Rad54b, Raph1, Rbm12b1, Rpl10-ps1, Rpl6l,
Rsph3a, Runx2, Sack1d, Sacs, Scarb1, Scd2, Serpinb6a, Sez6l2, Spp1, Sh3bgrl, Skida1, Slc18a2, Slc47a1, Slc60a2a, Slco1a6, Slit1, Slit2, Smarce1-ps1, Smtnl1, Spag5, Srebf1, Stmn2, Stxbp5, Tcea1, Tenm4,
Polk, Tfrc, Thap2, Tmem100, Tmsb4x, Tmtc2, Tnn, Traf3, Trak2, Trip4, Tspan13, Ttbk2, Usp12, Vash2, Vwa7, Xlr3b, Ywhag, Zfc3h1, Zfp30, Zfp459, Zfp605, Zfp820, Zfp955a, Zfp978, Zfp984

Down-regulated or lower (250):
2310034G01Rik, Abcc8, AC149090.1, Acot1, Acsbg1, Actc1, Adamtsl1, Adamtsl2, Adap1, Adgrg2, Adipoq, Adora1, Agt, Ahnak2, Aldh4a1, Alkal2, Angptl7, Ankrd61, Anxa8, Aqp4, Armh4, Atp2a1, Atp6v0e2, AW551984, Bcat2,
Bpgm, Brf2, Cacnb1, Caskin1, Cblb, Cbx3-ps6, Ccdc162, Ccnk, Cdk2ap2, Cdkn1a, Cfd, Chrdl1, Cidec, Clstn2, Cmbl, Cntfr, Col22a1, Cplane1, Cpt1a, Ctsl, Cyp27a1, Cyp2e1, Cyp2f2, Dcdc2c, Ddx28,
Dhrs7c, Dusp23, Dynlt1a, Dynlt1b, Nbl1, Epop, Fabp3-ps1, Fam124b, Fam177a2, Fam178b, Fgfrl1, Fhl5, Fpgs, Fsbp, Fzd9, Gaa, Gapdh-ps15, Gbp10, Gcdh, Gjb2, Glb1l2, Gm10221, Gm10243, Gm10327, Gm10709,
Gm11346, Gm12183, Gm12185, Gm14094, Gm14308, Gm14760, Gm17970, Gm1866, Gm20481, GM21897, Gm2237, Gm2606, Gm29603, Gm2974, Gm3002, Gm3222, Gm3695, Gm43302, Gm4853, Gm5430, Gm5507, Gm6114, Gm6286, Gm8250, Gm8927,
Gm9127, Gpaa1, Gpd1, Gpnmb, Gpr26, Gstm2, Gvin2, H2-Q4, H4c8, H4c9, Hdac10, Hgsnat, Hmgn5, Hp, Hsf1, Ift70a2, Igfbp5, Igtp, Ing5, Inha, Inpp5k, Itgb7, Kcnj12, Kcnma1, Lcor,
Leng1, Lilrb4a, Lrp2bp, Lrp3, Lrrc38, Lypla2, Lyve1, Lzts3, Map1lc3a, Mdga1, Mettl24, Mgat3, Mical2, Miip, Mlec, Mlycd, Mpv17, Mras, Mrpl55, Ms4a6b, mt-Nd3, Mturn, Mybpc2, Mybph, Myh13,
Myh7, Myl2, Mylpf, Myoz1, Naga, Nalcn, Ncoa4, Ndst2, Ndufa3, Neu2, Nlrc5, Nop53, Npc1, Nsd3, Numbl, Oas1b, Oat, Obsl1, Ociad2, Or51e2, Orai3, Osgin1, P4ha2, Pck1, Pclo,
Pgam2, Pheta1, Pisd-ps1, Pitx2, Pak1, Plekhh3, Plpp7, Pnrc1, Polr2i, Ppp1r12c, Ppp1r3c, Psen2, Pxmp2, Rab43, Rassf1, Reck, Rfng, Rgma, Rilp, Rpl18-ps1, Rpl23a, Rpl35a-ps2, Rpl35a-ps3, Rpl35a-ps4, Rpl35a-ps6,
Rpl5-ps2, Rps12l1, Rps8-ps4, Scd1, Sec24a, Selenbp1, Sema4c, Sh3pxd2b, Slc15a2, Slc16a3, Slc17a7, Slc20a1, Slc22a15, Slc35b3, Slc35f1, Slc43a1, Slc44a2, Smim12, Sort1, Srpra, St6galnac5, Stx1b, Syngr2, Tdg-ps, Tgtp2,
Thsd7b, Tmbim1, Tmem181b-ps, Tmem52, Tnnc1, Tnni1, Tnnt1, Tpbg, Tph1, Trappc6a, Trhde, Trim14, Trim62, Triml1, Trpt1, Tspan8, Unc5a, Wfikkn1, Wnt4, Zbtb1, Zfp369, Zfp385a, Zfp61, Zfyve21, Zyx

Set: Surexpression Bin1 X-Linked Myotubular GSE160081 1
Study: GSE160081
